Organism: Homo sapiens
Source: Harmonizome dataset LINCS L1000 CMAP Chemical Perturbation Consensus Signatures
Set type: small molecule perturbation
Association: gene-small molecule associations by differential expression of gene following small molecule perturbation
Measurement: gene expression by L1000 assay

Increased expression (78):
SRC, IKZF1, EFR3B, WASHC4, PSG2, C22orf46P, TRAF3IP3, GLE1, CLDN15, OR1F1, CDH17, OR7A5, SNX19, EFNA1, TMPRSS11D, USH1C, SOX11, GLT8D2, DRD5, PSAP, GPR75, SERTAD2, EDAR, GRM6, RNF14,
GSTK1, LCP1, SOX10, SELL, MYO15B, CCDC7, KLF8, ATP10B, YBX2, CEACAM21, MYO1A, XIC, MC5R, GATM, CLCA4, SLC26A3, CTNND2, PAFAH1B1, CNR2, GPRC5D, RAB35, ASCL3, MS4A5, CNNM1, ABCG2,
GPA33, B2M, CASP5, SLC2A5, LMAN2, FMO1, RTF1, HEXB, MEAK7, PSMD4, NCKAP1L, RRH, ARHGEF18, SLC5A1, ABCA6, ACTR2, GDF9, MT4, MAB21L4, PDE4B, SLC35G2, PRLR, HLA-DQB2, U2AF1, OR2H1,
DIO3, TRIM58, PSG9

Decreased expression (76):
TXNDC9, COPS7A, ZNF556, MGMT, STARD7, FOLR3, RGS11, IGHMBP2, ZCCHC2, GPR32, CHN2, PDCD1, ZFHX3, PTK2, RAB17, DUSP13B, RBM4, ADAMTSL2, ASPHD1, FAM110D, KRT33A, GPR162, ENO2, LINC01565, LIPT1,
RPS4Y1, SYNGR3, CDH15, FARS2, TJP2, WDR7, ATP2A1, DCAF6, TULP1, PROC, LINC02249, PLCH2, ZBTB3, ANKRD2, SKIL, SHANK1, NUAK1, TRIM8, TPSAB1, KRT31, ABCA3, TRIM17, ZNF205, ESRP2, IQSEC2,
FYCO1, SPOP, PTGS2, MAP2K7, PLEKHB1, GDPD5, TCIM, KCNK7, CENPBD2P, SPIB, KEAP1, AGRN, TNNI2, GADD45G, COX6A2, GNAT1, BCAT2, BCL2A1, PNMA3, C1orf159, CYCS, ETV7, UPK2, IL13, SCNN1A,
EIF5B

Set: BRD-K10775155
